Organism: Homo sapiens
Source: Enrichr library LINCS L1000 Chem Pert
Set type: genes differentially expressed after treatment with a drug or compound
Resource: https://clue.io/

Up-regulated or higher (41):
- ADRA1A (adrenoceptor alpha 1A)
- BAZ2A (bromodomain adjacent to zinc finger domain 2A)
- CDC16 (cell division cycle 16)
- CSK (C-terminal Src kinase)
- DDX60 (DExD/H-box helicase 60)
- DLD (dihydrolipoamide dehydrogenase)
- DTNA (dystrobrevin alpha)
- EDA2R (ectodysplasin A2 receptor)
- FAM234B (family with sequence similarity 234 member B)
- FGFR4 (fibroblast growth factor receptor 4)
- HAVCR1 (hepatitis A virus cellular receptor 1)
- IFT74 (intraflagellar transport 74)
- IL16 (interleukin 16)
- ITGA2B (integrin subunit alpha 2b)
- KPNB1 (karyopherin subunit beta 1)
- LDB3 (LIM domain binding 3)
- NPEPL1 (aminopeptidase like 1)
- NRXN2 (neurexin 2)
- OR1D2 (olfactory receptor family 1 subfamily D member 2)
- OTOF (otoferlin)
- PARM1 (prostate androgen-regulated mucin-like protein 1)
- PEBP1 (phosphatidylethanolamine binding protein 1)
- PKLR (pyruvate kinase L/R)
- PPP1R14B (protein phosphatase 1 regulatory inhibitor subunit 14B)
- PRX (periaxin)
- RASL10A (RAS like family 10 member A)
- REEP4 (receptor accessory protein 4)
- RHOV (ras homolog family member V)
- RPA1 (replication protein A1)
- RREB1 (ras responsive element binding protein 1)
- SIGLEC8 (sialic acid binding Ig like lectin 8)
- SOX11 (SRY-box transcription factor 11)
- SPICE1 (spindle and centriole associated protein 1)
- SPINK2 (serine peptidase inhibitor Kazal type 2)
- TCEAL4 (transcription elongation factor A like 4)
- TJAP1 (tight junction associated protein 1)
- WNT7A (Wnt family member 7A)
- WSB2 (WD repeat and SOCS box containing 2)
- ZNF365 (zinc finger protein 365)
- ZNF821 (zinc finger protein 821)
- ZNF83 (zinc finger protein 83)

Down-regulated or lower (26):
ABHD5, ACOX1, ACTC1, ADAM18, APOC4, ARHGAP25, ASGR2, ASMTL-AS1, ATF4, B4GALT7, BMP2K, CCL5, CDC25B, CEP83, CSTF1, CYB5B, DOK4, EHMT1, FAM163A, GLYAT, HCG4, NTRK2, PAK4, POLE2, PPIG,
STX4

Set: CPC017 ASC 24H-ag 825-10.0
